Salbutamol
Homo sapiens, Enrichr library LINCS L1000 Chem Pert Consensus Sigs

Set type: genes differentially expressed after treatment with a drug or compound
Resource: https://maayanlab.cloud/sigcom-lincs/#/Download

Up-regulated or higher (243):
SPRY1, TIMM9, PBX1, AKR1C2, AKR1B10, ALDH1A3, LAMA4, MRPL22, TMEM126B, GAS1, PTBP3, ZBTB38, EREG, FABP5, GRB2, CCL8, FKBP1B, RNASE1, ADA, ENPP4, WASL, CLEC2B, AK4, AKAP12, PPA2,
NDUFV2, DLD, PPA1, HOPX, TCTA, TGFB3, PTTG1, COX17, CSGALNACT1, PMM2, STAT4, PCP4, PPP3CB, DAPK1, IL2RB, TMOD3, NOL11, CSTA, FAM117A, GLS, AP3S1, NDN, IQGAP2, MFAP5, RHOB,
BTBD3, ABCA8, GRWD1, POLR1D, POLR2I, HHEX, CHRDL1, REEP5, NKG7, KPNA2, DIPK1A, EMX2, ARPP19, ENPP2, MRPS16, POSTN, CXCL1, CD38, INSM1, CCL19, FAM3C, LAMB1, SPIN1, LAMP5, CXCL9,
MTUS1, ALOX5AP, SELENOF, DIMT1, PHACTR2, TNFAIP8, PMP22, TPD52, CXCL10, PCDH9, SPINK2, NRIP1, PIK3R1, GZMK, LCP2, LSM2, KYNU, TSPAN13, BIRC5, MED13, XCL1, SPART, GUCY1A1, TSPAN6, AMD1,
PRDX4, ST3GAL5, CASP10, NDUFB6, ENC1, SMC1A, TMEM14A, OAT, LAPTM4B, PLOD2, ALDH1A1, ANXA10, PSMB8, MRPL58, PSMD12, AIM2, CXCL6, SLAMF7, DSTN, GSR, FBXL7, STOM, ACP6, PRDX2, ICAM3,
ADAM10, TPM4, APOD, TCF4, ELP1, EPB41L4B, HSPA13, CALD1, PCNA, PCDH7, SELENOP, CILP, CD14, CALR, EAF2, ABCB6, DLC1, SPOCK1, BACE2, SRC, AKR1C3, ADGRL2, FKBP11, VSIG4, CSF2RB,
GZMA, HOMER1, TES, MAPK6, F2RL1, PLK1, PLS1, HEBP1, ADARB1, TDO2, MZB1, S100A9, CCND2, GZMB, LIPE, MBP, PLP1, IGLL1, TXNDC15, BCHE, ETNK1, MEOX2, ADH5, NR3C1, ID1,
GUCY1B1, SNRPB, RAB38, LITAF, MYO1E, SNX10, GBP1, TARP, S100A8, PLAC8, PLS3, S100B, PTGIS, G3BP1, PLXNC1, IFNG, GCNT1, SEL1L3, CXCL13, CCNA2, GIMAP4, FNDC3B, PRNP, EIF1AX, ANKRD12,
ANXA3, TNFRSF17, ADGRG6, GNLY, ADAMDEC1, HNRNPL, PGAM1, HPGD, CD58, CASP2, BMI1, CCNB1, DPYD, FEZ1, GCH1, B4GALT5, MAP7, PTP4A1, PDP1, IDO1, WASF1, KRT7, SMURF2, SMAD7, PTGER4,
MMRN1, TYMS, PRF1, C1QA, GTPBP8, CD69, POU2AF1, PEG3, SELENOW, MYCN, SCG5, SLC15A2, CREB1, CXCL11, ACSL4, UQCRFS1, GNA11, COMP

Down-regulated or lower (247):
ABCC3, ACTA1, ADD3, AHNAK, ALDH5A1, APLP2, ARHGEF40, ARID5B, ASS1, ATP2A2, ATP2B1, ATP8B1, BBOX1, BEX3, C4BPA, CAPN2, CARD10, CAST, CD1B, CD44, CD55, CD81, CD9, CD93, CD99,
CDH1, CEMIP2, CETN2, CFD, CHAC1, CHPT1, CKAP4, CLEC11A, CLIC3, CNPY3, COL1A2, COL6A1, COL6A2, COL9A2, CREB3L1, CRKL, CRYBG1, CSRP2, CST1, CTSE, CTSV, CX3CR1, CYP4B1, DDIT3, DDIT4,
DDX3Y, DEGS1, DERA, DHCR24, DHCR7, DHTKD1, DLK1, DPYSL2, DRAM1, ECHDC3, ECM1, EEF1AKMT3, EIF1AY, EMP2, EPS8, ERP29, EXPH5, FADS1, FADS2, FBP1, FBXO21, FGFR1, FILIP1L, FOLR1, FOXJ3,
FRY, G0S2, GAB2, GAS6, GDF15, GREB1, GSTT2, GTF2H3, HAUS2, HMGCS1, HOMER2, HPCAL1, HS3ST3A1, HSD17B7, IDH2, IDI1, IGFBP2, IGFBP5, INSIG1, KDM5D, KLK10, KLK11, KRT15, LAMP1, LEF1,
LEFTY1, LGALS3, LGR5, LMCD1, LRRC17, LTBP1, LYZ, MAFB, MAGEA1, MAGEA3, MAGEA6, MAP3K7CL, MAP4K4, MAPK1, MAST2, MB, MDK, MED13L, MED15, MFAP3L, MKNK2, MLF1, MME, MSLN, MSMO1,
MTFR1, MUC5B, MX1, MYBL1, MYL6B, NAV2, NCALD, NCOR2, NEBL, NETO2, NOTCH2NLA, NPDC1, NPEPL1, NPIPB3, NR2C1, NSDHL, NT5C2, OBSL1, OGDH, OXTR, PADI2, PAMR1, PCCA, PDZK1IP1, PDZRN3,
PHKA1, PHLDA1, PHLDA2, PI4KA, PID1, PLEKHA5, PLEKHM1, PNPLA3, PRKCA, PRR11, PSAP, PTK2, PTX3, QPRT, QSOX1, RAB13, RAI2, RBM34, RBM5, RET, RGCC, RNASET2, RND3, ROBO1, RPS4Y1,
RRAD, RRAS2, RTN4, RUFY2, RUNX1, S100A10, SCML1, SDC4, SDF2L1, SELENBP1, SEMA3C, SEMA5A, SERPINA1, SF3A3, SFRP1, SFTPA2, SH2B2, SH3BP5, SLC22A4, SLC25A1, SLC30A1, SLC35A2, SLC5A6, SLC7A8, SLCO3A1,
SNRPD3, SPARC, SQLE, STC1, STC2, STEAP3, SYBU, TACC2, TAX1BP1, TBX3, TCF7, TFRC, TIMP1, TLR5, TM9SF3, TMCC1, TMEM100, TMEM255A, TMEM41B, TMT1A, TNFRSF11B, TNFRSF21, TNNC1, TNNI2, TNNT1,
TPPP3, TRIM29, TRIM8, TRPS1, TSPAN7, TTN, TUG1, UBE2E3, UCP2, USP9Y, VDR, VEGFA, WDR45, WNK1, WNT5A, XPNPEP1, ZBTB18, ZNF160, ZNF185, ZNF611, ZNF721, ZW10
